Gene set: Pkd1 KO mouse GSE24352 sample 2946
Species: Mus musculus
Database: Enrichr library Gene Perturbations from GEO
Study: GSE24352
Set type: genes differentially expressed after knockdown, knockout, mutation or overexpression of the named gene
Resource: http://www.ncbi.nlm.nih.gov/geo/

Up-regulated or higher (296):
Tmed10-ps, Dynll1, H2ax, HIST1H2AP, Rtl8a, Grsf1, Cdh1, Marcks, Npm3-ps1, Cstb, Pabpn1, Mogs, Armcx2, Lypla2, Igfbp5, Rab26os, Hnrnpl, Evl, Hoxd4, Pacs2, Ccn2, Coro1c, Eif4a2, Anxa2, Bcas2,
Srsf2, Slc23a3, Rpl28, Dusp6, Eif1, Lasp1, Hsp90b1, Ergic1, Tril, Tax1bp3, Krt18, Arglu1, Anxa3, Grb10, Ppp1r2, Mrpl52, Npm3, Mtres1, Siva1, Josd1, Lbh, Fosl2, Pcbp2, Wasf1, Mt1,
Rnf44, Pabpc1, mt-Nd4, Sec61g, Alas2, Lamc1, Plau, Myo6, Srsf1, Grb7, Snx18, Map3k1, Wsb1, Ralbp1, Srsf9, Sptssa, Rps27l, Rpl36a, Ldb1, Sema5a, Tpm4, Wbp11, Ubg, Glg1, Vezf1,
Fnbp1l, Arid1b, Hspg2, Setd1b, Septin11, Foxc2, Tubb6, App, Rpl37, Bhlhb9, Igfbp3, Nceh1, Glyat, Pkd2, Ndn, H3c13, Emp1, Tmem174, Esm1, Bzw1, Aif1l, Lgals3, Elavl1, Wfdc2, Npm1,
Gpc3, Sox9, Zfp84, Hmgn2, Hbb-b2, Lrp10, Dusp1, Col15a1, Cdv3, F2r, Tuft1, Rps5, H19, Tmsb4x, Oxct1, Lnpep, Upf2, Plpp2, Rps19, S100a10, mt-Nd1, Hspe1, Mrps18c, Rpl10a, Plac8,
mt-Atp6, Mgp, Rps12-ps24, Ctdsp2, Cggbp1, S100a11, Hypk, Tacstd2, Gja1, A730054J21Rik, Prdx1, Erh, Eno1, Aprt, Fat1, Hoxb5, Kcne5, Bnip3l, Phactr4, Myl12b, Actn1, Dcakd, Arl1, Rras2, Ahnak,
Igf2bp2, Cldn4, Dhx38, Krtcap2, Pgm2, Brd3, Serpinh1, Tmem200b, Hnrnpm, Mcl1, Rps12, Wdr1, Rnf187, Zyx, Adnp, Serf1, Eef1b2, Hat1, Ptp4a2, Msh6, Maco1, Trim26, Vegfb, Uhrf1, Col4a2,
Ctnna1, Mir503hg, Rpl18a, Hoxd10, Sf3b2, Rps8, Irgm1, Arl8a, Tmem184b, mt-Co2, Mrps33, Brd4, Pgk1, Pdpn, Fcho2, Prkcsh, Afdn, Fads1, Mapre1, Rab5c, Rps4x, Fbxo10, Rpl35, Cetn3, Litaf,
Ywhab, Zfp362, Krt8, Lipa, Tomm7, Anxa5, Prr33, Rps11, Zfp36l1, Pigh, Cotl1, Ppp2ca, Cldn6, Ywhaz, Rtraf, Agrn, Rps21, Tjp1, Hcfc1, Gm5796, H1f0, Kpnb1, Prmt1, Ftl1, Csrp1,
Col18a1, Myadm, Dtnbp1, Lama5, Egr1, Szrd1, H3f3b, Cops9, Dag1, Fbp2, Ier3ip1, Rps26, Rnpepl1, Mest, Slc38a2, Col4a1, Wbp1l, Trim28, Atxn2, Lsm5, Ddx39b, Cd8b1, Snrpd2, Akap12, Mdk,
Vcl, Stmn1, Sugp1, Cox6c, Ipo9, Odc1, Hnrnpab, Gm6988, Tbca, Tcf4, Llgl1, Clic4, Bex3, Rnf145, Matr3, Ywhah, Nup210, Ube4b, Hoxb4, Fscn1, Hoxc6, Rplp2, Zfand3, Plekha2, Osr2,
Tnfaip1, Spink8, Ren1, Acvr2b, Scarf2, Akr1c18, Hmga1, Ppid, Thbs2, Timp2, Igf2, Rnu6, Tlk1, Rangap1, Midn, Slc12a2, Smdt1, Serinc1, Ppic, Bmpr2, Slc6a6

Down-regulated or lower (304):
2210419D22Rik, 2810025M15Rik, Abhd16a, Acadm, Acadvl, Aco2, Acss1, Acta2, Actb, Actr1a, Acy1, Acy3, Adgra3, Afp, Ahsp, Akr1a1, Alad, Alas1, Aldh6a1, Aldoa, Aldob, Ambp, Antkmt, Ap1b1, Apeh,
Apoa1, Apom, Aqp1, Aqp3, Arhgef3, Arpc3, Ass1, Atox1, Atp1a1, Atp1b1, Atp5f1b, Atp5f1c, Atp5mc3, Atp5mg, Atp5pf, Atp6ap1, Atp6v0b, Atp6v1a, Atp6v1d, Atp6v1e1, Atraid, AW549877, B2m, B3GNT1, Bdh2,
Bhmt2, Blvra, Bsnd, C3, Ca12, Ca4, Calml4, Capn6, Cav1, Cbr1, Cct6a, Cd63, Cdc16, Cdh16, Cdhr5, Cdkn1c, Chchd1, Chordc1, Ckb, Clcnkb, Cldn10, Clk1, Cltrn, Cmtr1, Cox17,
Cox5b, Cox6a1, Cox6b1, Cox7a2l, Coxfa4, Cpt2, Csad, Csde1, Cst3, Ctsb, Ctsh, Cyc1, Dcn, Ddah2, Dlk1, Dynlt3, Eef1a1, Eef1g, Efemp2, Eif3d, Emc4, Emcn, Enpp5, Etfa, Etfb,
Fah, Fbp1, Fermt2, Fga, Fgg, Fstl1, Fth1, Fxyd2, Fxyd6, Gabarap, Galnt11, Gapdh, Gfus, Glo1, Gm6548, Got2, Gpx1, Gpx3, Gpx4, Grhpr, Grina, Gsta1, Gsta2, Gstt3, Gstz1,
Guca2b, H1f2, H2-D1, H2ac15, Hacd3, Hao2, Hba-a1, Hbb-bs, Hbb-bt, Hdc, Hgd, Hibadh, Hmgn3, Hnrnpc, Hoxd8, Hsd17b10, Hsd3b4, Hyal2, Idh1, Idh3g, Ifitm2, Ifitm3, Imp3, Igfbp7, Itm2a,
Itm2b, Itpr1, Ivns1abp, Jagn1, Jmjd6, Keg1, Klhdc2, Kng1, Kng2, Ldha, Lgmn, Lpl, Lrpap1, Ly6a, Maged1, Maged2, Mcee, Mgst1, Mien1, Mrpl12, Mrpl42, Mrpl53, Mrps24, Msmo1, mt-Cytb,
Myl9, Mylk, Napsa, Nat8f1, Ndfip1, Ndufa10, Ndufa13, Ndufa6, Ndufa9, Ndufab1, Ndufb6, Ndufc1, Ndufs3, Ndufs6, Ndufs8, Ndufv1, Ndufv2, Nedd8, Nme1, Nme2, Nrep, Nudt4, Oat, P4hb, Park7,
Pdha1, Pdia3, Pdzk1, Pfdn5, Phf5a, Picalm, Pigbos1, Poldip2, Pop5, Ppp1r1a, Prdx4, Prdx5, Prkacb, Prnp, Prodh2, Psma2, Psma7, Psmb1, Psmb2, Psmd4, Pter, Ptn, Pttg1ip, Ranbp1, Rida,
Rn18s, Rnaset2b, Rpl23, Rpl27, Rpl27a, Rpl3, Rpl31, Rpl38, Rpl41, Rpl9, Rplp1, Rps10, Rps16, Rps2, Rps25, Rps3, Rps6, Rps7, Sdhb, Selenot, Serpina1b, Serpine2, Serpinf2, Sfxn1, Sgk1,
Sgpp1, Sif1, Slc12a1, Slc12a3, Slc22a1, Slc22a19, Slc22a22, Slc22a6, Slc25a5, Slc27a2, Slc34a1, Slc4a1, Slc5a6, Slc5a8, Sod2, Sostdc1, Srr, Srsf5, Ssr4, Ssu72, Suclg1, Tcn2, Tek, Timm8b, Tmbim6,
Tmem147, Tmem176b, Tmem33, Tomm22, Tpd52, Trf, Tspan14, Ttc36, Ttr, Tufm, Ubb, Ubb-ps, Ube2l3, Ubl5, Umod, Upk1b, Uqcc2, Uqcr10, Uqcr11, Uqcrc2, Use1, Ush1c, Vcp, Vdac1, Vps28,
Wfdc15b, Xlr4a, Xpnpep1, Zfc3h1
